BRD-K64304398_-666_HA1E_6.0_h_10.0_um
Homo sapiens, Harmonizome dataset LINCS L1000 CMAP Signatures of Differentially Expressed Genes for Small Molecules

Set type: small molecule perturbation
Association: gene-small molecule associations by differential expression of gene following small molecule perturbation
Measurement: gene expression by L1000 assay

Increased expression (59):
- 1060P11.3
- A2M (alpha-2-macroglobulin)
- ABAT (4-aminobutyrate aminotransferase)
- ALB (albumin)
- ALOX5 (arachidonate 5-lipoxygenase)
- AQP3 (aquaporin 3 (Gill blood group))
- BCL6 (BCL6 transcription repressor)
- BPHL (biphenyl hydrolase like)
- C1orf115 (chromosome 1 open reading frame 115)
- CCND2 (cyclin D2)
- CDC50B (cell division cycle 50 P4-ATPase accessory subunit B)
- CLU (clusterin)
- CPB1 (carboxypeptidase B1)
- CPM (carboxypeptidase M)
- CPVL (carboxypeptidase vitellogenic like)
- CRLF1 (cytokine receptor like factor 1)
- CXCL11 (C-X-C motif chemokine ligand 11)
- DLK1 (delta like non-canonical Notch ligand 1)
- DSP (desmoplakin)
- EAPP (E2F associated phosphoprotein)
- ERBB4 (erb-b2 receptor tyrosine kinase 4)
- FCER1A (Fc epsilon receptor Ia)
- FGF13 (fibroblast growth factor 13)
- FOS (Fos proto-oncogene, AP-1 transcription factor subunit)
- GOLGA8A (golgin A8 family member A)
- GRIA2 (glutamate ionotropic receptor AMPA type subunit 2)
- HBD (hemoglobin subunit delta)
- HERPUD1 (homocysteine inducible ER protein with ubiquitin like domain 1)
- HHEX (hematopoietically expressed homeobox)
- HOXC6 (homeobox C6)
- IGFBP2 (insulin like growth factor binding protein 2)
- IL1R1 (interleukin 1 receptor type 1)
- KIF5C (kinesin family member 5C)
- KRT15 (keratin 15)
- LYZ (lysozyme)
- MAPK13 (mitogen-activated protein kinase 13)
- MICB (MHC class I polypeptide-related sequence B)
- NIBAN1 (niban apoptosis regulator 1)
- NPY1R (neuropeptide Y receptor Y1)
- NTS (neurotensin)
- PCCB (propionyl-CoA carboxylase subunit beta)
- PPARD (peroxisome proliferator activated receptor delta)
- PRKAR2B (protein kinase cAMP-dependent type II regulatory subunit beta)
- PTPRE (protein tyrosine phosphatase receptor type E)
- QPCT (glutaminyl-peptide cyclotransferase)
- RTN1 (reticulon 1)
- SORBS2 (sorbin and SH3 domain containing 2)
- SPTSSA (serine palmitoyltransferase small subunit A)
- STIMATE (STIM activating enhancer)
- TBL1X (transducin beta like 1 X-linked)
- TFPI (tissue factor pathway inhibitor)
- TLR4 (toll like receptor 4)
- TM4SF1 (transmembrane 4 L six family member 1)
- TM6SF1 (transmembrane 6 superfamily member 1)
- TPD52L1 (TPD52 like 1)
- TXNDC9 (thioredoxin domain containing 9)
- VCAN (versican)
- WNT5A (Wnt family member 5A)
- ZNF512B (zinc finger protein 512B)

Decreased expression (24):
- CTSK (cathepsin K)
- PIH1D1 (PIH1 domain containing 1)
- RRAD (RRAD, Ras related glycolysis inhibitor and calcium channel regulator)
- COL5A1 (collagen type V alpha 1 chain)
- CELF2 (CUGBP Elav-like family member 2)
- PCK1 (phosphoenolpyruvate carboxykinase 1)
- MFAP2 (microfibril associated protein 2)
- AP1S2 (adaptor related protein complex 1 subunit sigma 2)
- MECOM (MDS1 and EVI1 complex locus)
- PTN (pleiotrophin)
- ASPN (asporin)
- CAV1 (caveolin 1)
- ATF3 (activating transcription factor 3)
- ETS2 (ETS proto-oncogene 2, transcription factor)
- SCGB2A1 (secretoglobin family 2A member 1)
- EFEMP1 (EGF-like fibulin extracellular matrix protein 1)
- EDN1 (endothelin 1)
- VAT1 (vesicle amine transport 1)
- RGS16 (regulator of G protein signaling 16)
- CDC42EP3 (CDC42 effector protein 3)
- CAV2 (caveolin 2)
- RELB (RELB proto-oncogene, NF-kB subunit)
- MID1 (midline 1)
- NVL (nuclear VCP like)
